Organism: Homo sapiens
Source: Harmonizome dataset Tahoe Therapeutics Tahoe 100M Perturbation Atlas
Set type: drug perturbation
Association: gene-drug perturbation associations by differential expression of gene following drug perturbation
Measurement: gene expression by RNA-seq

Increased expression (100):
GBE1 GOLGA4 P4HB DSCAM OGA PRELID2 ARF4 FHIP1A GAPDH HELZ SUCO PLOD2 ANKRD12 PLAUR YEATS2 RAB7A TNFRSF10B PRKRIP1 FAM117B RUNX1 INSIG2 TMTC2 ARL5B TNKS SMG1
ZNF292 RABGEF1 BNIP3L SEC31A WDR45B PFKFB4 COG6 CNOT2 NUP58 ARFGEF3 POM121 UACA ZNF654 BLZF1 BTAF1 KDM4C SLC2A3 ESYT2 WDR26 HERC3 TM9SF3 TMEM41B RNF24 RNMT B2M
ACBD3 SEC23A KDM3A SRP54 RAB18 EIF4B UBA6 COPA GNAI3 NBAS MCL1 ESCO1 ERO1A MT2A DDIT4 YTHDC1 FNIP1 USP34 KIAA1217 SLC7A11 PPP2R2A WAC TMF1 BRD2 SPAG9
TMEM39A ASNS RAB5A PDXDC1 PPP1R15A WDPCP ZNF638 TPR CCDC186 RAB1A RBPJ CDK19 HILPDA RIOK3 USP37 GYS1 PIK3C2A DYRK1A EEF2 MXI1 MON2 RBM39 TENT2 KMT2C MAP2K1

Decreased expression (100):
FAT1, HSP90AA1, AHNAK, TENM3, PTMA, NFAT5, MSI2, HSPA5, KRT18, HSP90B1, POTEF, APBB2, PHLDA1, MED13L, PRKDC, PDIA3, MKI67, LOC112694756, EIF4G3, HSPD1, LRBA, CANX, SERINC5, RAD51B, EXOC4,
TCF12, MGAT5, ZNRF3, TMSB10, FRMD5, RNF213, PKM, LPP, SPIDR, DCBLD2, CCND1, RNF43, LMAN1, FAF1, EHBP1, ENO1, CADPS, SLC12A2, SHROOM3, NFIA, PATJ, DLG1, LDHA, TBC1D4, SCD,
ANK3, WWOX, ACACA, SERBP1, ACTG1, RPL35A, PTPRK, RPS24, ARID1B, ARF1, PABPC1, TMEM123, HMGA2, CUX1, TUBA1B, TNRC6B, ILF3, RBM47, GMDS, FHIT, VTI1A, DIAPH2, SYNE2, HNRNPA2B1, LARP1B,
UBE2E2, RHOBTB3, CLOCK, SMARCC1, ATRX, SATB2, KRT19, PTPRG, SUMF1, IGF2BP3, DIP2B, KLF12, HMGA1, MORC4, TPI1, RPS6, REV3L, MTAP, TUBB, FLNB, VCL, EPCAM, ROCK2, PRAG1, TRAPPC9

Set: Indacaterol (maleate)_HCT15
Indacaterol (maleate) perturbation in HCT15 cell line (Tahoe Therapeutics)
